Organism: Mus musculus (genes given as human orthologs)
Source: ChEA3 benchmark signatures
Content: genes that go down after a single transcription factor is knocked out, knocked down or overexpressed (GEO study)

Genes (305):
GRIA1, PTCHD4, KLHL35, PPP1R17, RPRM, EPHA5, CCDC81, FAM163A, EFNA2, EMX2, NR2E1, OTX1, SUSD5, PLCE1, GALNT18, TFAP2B, GRM4, NHLH1, LHX2, STMN4, NR2F1, LIN7A, VEGFC, CAV1, EN2,
ITIH3, GLRA1, MYCBPAP, INA, DLX2, ADAMTS4, GRM2, TCEAL3, TRIM2, EPHA3, OLIG2, LPO, SLC17A6, BAIAP3, MAB21L2, TXLNB, PRDM8, OLIG1, PMP22, FAM171B, RGMB, ISL1, DMRT1, PTPRZ1, THSD7A,
PRSS23, LOXL1, CYP26B1, DNER, COL1A2, LHFPL6, ELAVL3, CDK5R2, VSTM2A, TMEM163, GSTT1, SHH, CRNDE, RSPO3, CDH8, PHOX2B, PTGIR, LMO3, RUNX1T1, ADCYAP1, PCDH7, DACH1, SIX3, BHLHE22, CRX,
ARX, SST, POU4F1, SFRP2, MOXD1, SLC6A18, CADPS2, GSX1, CP, GPR162, VGLL3, IRX5, RESP18, FIBCD1, KHDRBS2, PCDH17, A2M, NEFL, COL3A1, SEPTIN6, POU3F4, COL9A1, ATG10, RSPO2, NDNF,
LRRC23, PGM5, MEIS2, LHX9, VIT, EBF1, SOX21, TOX, TFAP2D, DMRTA2, MYH3, SNAP25, CHGB, HS3ST3A1, MFSD2A, PACRG, FSTL5, ACOT1, PPM1E, INSM1, PAX3, KCNC2, FLRT2, NALCN, TLCD2,
SRGAP3, NEUROG1, MYCL, TOX3, ONECUT1, ABCD2, AARD, KLHL4, NEFM, PLCH1, WNT3, RAB42, ME3, SP8, CLEC2D, DMRTA1, KCNE5, DEUP1, TNFRSF13C, MAP6, NBEA, TGFBI, NECTIN3, UBE2L6, MEGF10,
LRRC36, NEUROD4, TPPP3, COL2A1, CELF6, MYO16, SPARCL1, FBXO16, NRBP2, PRIMA1, KCNH1, MYL11, TLX1, DBX1, SMPDL3A, IRS4, FGD5, FEZF1, RFTN2, TAL1, ENO2, LRATD1, ITM2A, PLA2G2F, PEG10,
IRX3, MEIS1, LRP4, NR2F2, FABP7, NXF3, SHOX2, FREM2, CDH7, EPHA7, ODAD4, PCDH8, ACTC1, CSDC2, CPB1, CLYBL, WNT7B, CNPY1, RGS2, ILDR2, JAK2, ST18, ABCG5, ZFHX4, TAGLN3,
DBH, GREM2, TGM2, GNG3, ZBTB18, DAPK2, GREB1L, ZIC4, NRCAM, DUSP26, CARTPT, RNASEL, CCNO, ZMYND10, APOD, EBF3, SMOC1, PTF1A, FMN2, ETV1, FST, NECAB2, PAX6, LRRN3, SLITRK6,
PDK4, SALL3, NDST3, ITGB8, TH, DCC, COL25A1, SKIDA1, ZIC1, TMEM47, SPAG6, MOGAT2, TACR3, DYNLRB2, COL4A6, GNG8, KLHL1, NKX2-2, UBE2U, UNCX, STAT4, AGTR1, ADGRG6, INSL6, RDM1,
STK33, POU3F2, MAB21L1, CAPN3, SGPP2, NCKAP5, DUSP4, ASB4, TBC1D30, GBP6, RSPH9, FAM181B, KCTD12, TRPV2, FOXN4, SOX2-OT, HOXA2, TMTC2, ST8SIA4, ZIC3, SLCO4A1, TFAP2E, EPHA10, SHISA3, ADGRV1,
NAP1L5, SLC25A18, EGR1, NPR2, SNHG11, ENTREP1, CFAP144P1, JAKMIP3, CTNNA2, GBX2, CLTRN, PDZRN4, PROS1, PRMT8, BARHL2, KIF21A, TPH1, IRX6, SEPTIN4, GDPD2, CNMD, NEUROD1, DUSP6, PDE2A, WFDC1,
PCP4L1, PGBD5, NRN1, NTS, FAT4

Experiment: DMRTA2 OE MOUSE GSE25179 CREEDSID GENE 2204 DOWN
